Organism: Homo sapiens
Source: Harmonizome dataset LINCS L1000 CMAP Chemical Perturbation Consensus Signatures
Set type: small molecule perturbation
Association: gene-small molecule associations by differential expression of gene following small molecule perturbation
Measurement: gene expression by L1000 assay

Increased expression (248):
DUSP11, SEC23A, PPA2, CCNH, CCN6, UPK1B, POP4, HDAC2, ANXA4, ADH5, MAP3K7, PKLR, NUDT6, RAP1B, COMMD8, H2AC18, MRPL11, MAD2L1, IER3IP1, DPM1, SLC6A11, PPP1CB, NUP37, HADHA, UEVLD,
POGLUT2, DGCR6L, RBM3, HOXC5, GMCL1, TRPC2, ATN1, IL12RB1, SOX15, IFT52, DUT, CWF19L1, CR1, ELP4, HS2ST1, CAND1, CASP4, CIRBP, TLR6, PPIL6, LMX1B, SPCS3, PSMC6, AGGF1, FAM182A,
RFC3, OSGEP, LGI2, YAF2, ANKRD2, GEMIN2, LYRM9, ODAD2, PDCD10, MRPS31, COQ3, MYH13, LYRM1, CCDC40, C10orf95, BMERB1, APOBEC3F, PSMA2, GPALPP1, SNX2, PCDHA3, PTGS2, UMPS, LDAH, LARP7,
C1GALT1C1, SLC25A24, TPRKB, FSCN2, RPS15A, MICU2, GINS4, TUBA4B, MORN1, DSPP, NDUFB5, BCKDHA, BCL2L10, TEX30, ZDHHC13, RPAIN, KCNA10, DNAH17, PSMD5, SPIDR, MRTO4, CETN3, RPS23, HNF4A, EIF2B2,
FKBP14, RMDN1, GALR2, TIMM50, MTMR6, PRKAG1, ASIC4, RIMS1, CAPZA2, MYO19, IREB2, B9D1, TGIF2, CAPZA1, STON1, TM2D1, RFX3, MR1, S100A4, ANAPC10, RWDD2B, CBFA2T3, BUB1B, PAFAH1B1, MRAS,
GINS1, PPP1R2C, ELOVL6, DUX4L8, HSPB7, FRG1, TARS2, MSC, DNAJC17, NSG1, POLR1C, KRCC1, RPSA, LIAS, SHANK1, TAS2R14, PAX2, KCNF1, GALE, TWF2, CCT6B, NFE2, CLUL1, NIPSNAP2, PBK,
GCNT1, BTN2A3P, IL10RB, CYTH3, RMI1, POFUT1, CYP2W1, PDYN, PCDHGB4, ATPAF2, ALX1, PPIA, RPS7, ATF1, SLC67A1-AS, CBARP, CORT, BMP10, CDX4, TMA16, DRD5, SLC18A3, IQSEC3, PRRX2, STX11,
GJA8, SREK1IP1, AIP, MRPL57, OBSCN, KIF25, CLXN, IL16, KYAT3, DES, PCDHB12, CCDC85B, CASS4, PMPCB, PIGL, NDUFAB1, PYCR3, FBXL5, RECQL, CRACDL, MED28, STAMBP, MRPL52, NMUR1, IGF2-AS,
PCDHB6, KCNK5, ABHD10, ALOXE3, APH1B, USP14, PSMA7, LSM6, RFX1, CRADD, FGGY, IGF2BP3, INPP1, LAMTOR5, TNNI2, FFAR3, KCNIP2, EXOSC9, SOCS2, CLDN17, SRBD1, SERPINB2, TMEM87A, IL4R, CLEC10A,
NUP107, PTPN12, PPID, EXOSC8, ATXN7L1, ILF2, ADAMTS2, NFU1, AZF1, PDE6A, FGF18, PAGE4, POU3F4, HOXD11, MYNN, CIDEC, CAAP1, ARHGDIG, LANCL1, SUCLA2, UTY, POLL, STK4

Decreased expression (212):
CCDC93, RNF10, SLC16A2, UBA1, DIAPH1, DNMT3B, INPP4A, HIVEP2, ITSN2, LINC01278, MAP4K4, RANBP10, VDAC2, SQSTM1, TYK2, PCSK7, FOXN3, ARHGEF12, PPME1, PANX1, RAB17, HECTD3, USP9X, PKD1P1, SLC39A14,
PLEKHB1, SLC7A5, MSN, UNC13B, MYH9, INPP5K, PFKFB3, GSPT1, NONO, SIN3B, PRDX1, IRF1, KAT7, CRTC3, ARID5A, RGS16, EXT1, SAP30L, NPIPA1, LCK, MYO9A, RBM41, TMEM184B, BCOR, BCR,
NUP210, MDN1, PARD3, MAP2K1, ZC3HAV1, BSDC1, ZCCHC14, CORO7, BTBD18, JOSD1, ECM1, ZNF208, ABLIM1, FAM168A, GOLGA2P5, HK1, CDKL5, SAMD4A, DENND2A, KLF8, TPD52, DDAH1, GRN, NME1, DROSHA,
KCNS3, NOX4, DDX3X, RHBDF1, POLDIP3, CDK5RAP3, UBR4, PDHA1, FICD, HOMER2, MYO1D, ACADSB, AZGP1, RNF220, TFIP11, PELI2, TTLL7, AVIL, XKR8, PLOD3, GAL3ST4, PRKCA, TSC1, HNRNPA2B1, NR3C2,
CRKL, CLIP2, SETD5, MBTPS1, USP18, MCM3AP, SRRT, MICALL2, ACP6, EPB41L3, SEC31A, ILF3, SCLY, CER1, DNAJB2, ATG2B, DDX5, TUBB2A, SPTAN1, FAM193B, TARS1, CD6, SEMA5A, EEIG1, ITGB5,
MPRIP, MTARC2, EPB41L2, TMEM147, MNT, SPECC1L, NQO2, ZNF83, CLN3, PPARD, MAN1C1, FAM168B, KIAA1549L, L1TD1, KDM6A, KLHL3, ACACA, AREL1, HMGN5, PLAAT3, PRP4K, SLC9A1, SMAD9, GORASP1, XBP1,
EPRS1, PHLPP2, NDRG1, ZNF302, RAPGEF4, ALDH7A1, MYRIP, CHD7, ZNF195, SPAG9, TUBG2, AKAP8L, ACADVL, COL5A3, TNIP2, RBCK1, KCTD3, EXPH5, RIC8B, CYLD, GNE, SIGLEC1, AATF, PIM1, FOXH1,
TPP1, RUSC1, GCC1, PSEN1, SOWAHC, GALNT2, PATZ1, ELOA, ARF1, MACF1, SLC25A1, PTOV1, ACBD3, PLEKHM1, TMBIM6, MTMR14, DYNC1H1, USP7, CSNK1D, LASP1, KIAA0040, SEC31B, ECHDC2, BRPF1, NCOR2,
SMPDL3B, AHCYL2, EDNRB, TOPORS, AGO2, ZBED4, ADAR, HNRNPU, SDHAP1, PPFIBP2, ZFP2, VLDLR

Gene set: BRD-K04877855
